Organism: Rattus norvegicus
Source: Enrichr library DrugMatrix
Set type: genes differentially expressed in rat or human cells and tissues after a compound
Resource: https://ntp.niehs.nih.gov/drugmatrix/

Up-regulated or higher (282):
Stmp1, Tsku, Prdx1, Csad, Hadh, Slc7a9, Bsg, Cdo1, Fkbp1a, Mcee, Tmem97, Icam1, RT1-Da, Timm21, Cpt1a, Mrps25, Rnf10, Adora1, Ubqln1, Acadm, Erp29, Slc22a1, Bzw1, Akr1a1, Gnmt,
Asic3, Psmb3, Ciao2a, Dcxr, Ugp2, Lcat, Plg, Orm1, Cltc, Spcs3, Adhfe1, Sephs1, Tmem205, Rps20, Stac3, Psma2, Tbca, Tmem50a, Nedd8, Rraga, Taldo1, Ywhah, Atp5mc1, Slc37a4, Adi1,
Cela1, Ppa1, Gars1, Abcb11, Ugdh, Hprt1, Aldh3a2, P4hb, Rps11, Slc2a2, Tsc22d1, Slc25a33, Eif2s1, Fgb, Cpq, Cyp2a2, Shmt2, Pfkfb1, Adra2b, Ddc, Hao2, Ubl4a, Cd14, Sec22b, Ugt2b15,
Dnmt1, Pemt, Enpp2, Akr7a3, Rpl6, Tmem176a, Srsf5, Selenof, Fkbp11, Tubb4b, Proc, Fasn, Akr1c3, Hp, Ndufa5, Fahd2a, Ephx1, Isyna1, Gsta2, Haao, Nnt, Alb, Tmbim6, Tram1, Ldhal1,
Mbl1, Myd88, Vtn, HSD3B, Vps29, Cd302, Bkgd, Gclm, A2m, Cycs, Gdi2, Mrps16, Lypla1, Aadac, Rdh10, C4bpa, Khk, Rdh16, Lsr, Cdh17, Ppp1cc, Hsd17b12, Tmt1a, Mpst, Pold4,
Dio1, Hsd3b7, Uqcrc2, Decr1, Tfrc, Copb2, Cth, Smim14, Map2k5, Glyatl2, Mrpl17, Cmpk1, Akr1d1, LOC302085, Pah, Mpc1, Ppm1a, Ninj1, Tuba1b, Cops9, Cyp2c11, Manf, Fabp7, Kynu, Slc27a2,
Spp2, Timm23, Pmvk, Mrpl41, Ccdc126, Isca2, Cpb2, Acsl3, Hsd17b10, Psma1, Tst, Fmo1, Sec11c, Auh, Kat2b, Serp1, Adss2, Timm13, Nrep, Agxt2, Gclc, Cfi, Pdia4, Fbxw5, Slc16a1,
Fh, Trir, Dpyd, Cr1l, Tmed2, Itih3, Tm4sf4, Ctsc, Sdf2l1, Maob, Cyb5a, Pgrmc1, Tor1a, Ddx1, Cldn3, Mdh2, Sult1b1, C17h6orf62-ps1, Txnip, Cmbl, Nr1h3, Rarres2, Bckdhb, Mrps11, Mtch2,
Sult1a1, Pck1, Lrp11, Chmp5, Ndufa10l1, Abhd14b, Kansl1l, Ldhd, Mrpl15, Serpind1, Mal2, Ndufaf8, Acaa2, Hoga1, Cxcl9, Hikeshi, Acp3, Sult1e1, Pnp, Dhtkd1, Csrp1, Grpel1, Cyp2c22, Prph, Bcas2,
Stbd1, Got2, Yipf1, Pdia3, Selenop, Gamt, Uso1, Ttn, Cyp3a23-3a1, Gc, Vrk3, Psmb2, Gstt3, Insig2, Ccdc47, Eif4a1, Tat, Prkd3, Rbm8a, Tacr1, Prdx4, Rida, Scp2, Ces1c, Crym,
Slc10a1, Creld2, Sigmar1, Nipsnap1, Gstm1, Apoa1, Lrp1, Uox, Mif, Ccs, Cyp3a18, Cyp1a2, Rps10, Crem, Sparc, Psmc1, Ssr2, Serpina3m, SULT1C1, Baat, Npm1, Acat1, Acp2, Mrpl32, Ssr3,
Sod2, Lamtor4, Ldha, Otc, Echs1, Serpina3n, Mat1a

Down-regulated or lower (318):
Abcc2 Abhd2 Abi1 Acaa1b Acadl Acly Acox1 Acsl4 Acss2 Adh1c Adipor2 Adora3 Adtrp Ahcy Akap17a Akr1c14 Alcam Ang Ankrd13c Apcs Apoa2 Apoa5 Apoc1 Apoe Arhgef3
As3mt Aspg Atf3 Atg101 Atp1b1 Atp2b1 Atp5mc2 Atp5pb Atp6v1c1 Avpr1a Bag3 Banf1 Bri3 Btg2 C1qc C2 C3 C4bpb C5l1 C9 Ca3 Canx Carhsp1 Cavin3 Ccdc80
Cd36 Cd63 Cd74 Cdc50a Cdip1 CES5 Chac1 Chst10 Cideb Clta Cnot8 Comt Cops4 Copz1 Cp Cpa1 Cpne3 Crat Crb3 Ctsf Ctsl Cul3 Cxcl12 Cxxc5 Cyp2c6
Cyp2e1 Cyp51 Dapk1 Ddhd1 Ddx24 Ddx6 Dgat2 Dnpep Dpp4 Dpys Ebp Eci3 Eef1b2 Eef2 Egfr Ehhadh Ei24 Eif3h Emc3 Ets2 F10 F5 Faap24 Fabp1 Fads1
Fads2 Fbp1 Fcgrt Fetub Fmo5 Fos Ftcd Fth1 Furin Fzd5 Gadd45a Galnt2 Gbe1 Gck Gda Gdf15 Gk Glod4 Glod5 Glul Gne Gnpnat1 Gsta3 Gusb Hal
Hmga2 Hmgcs1 Hnrnpm Hrg Hsd17b2 Hsd17b6 Hspa5 Hspa8 Hspe1 Ibsp Icam2 Id2 Ier2 Ifrd1 Igfbp2 Il33 Inhbe Inpp5b Irf2bpl Itih4 Jade1 Jpt2 Jun Kctd6 Klf6
Klf9 Kmo Lamp2 Laptm4b Lhpp Lipc Lman1 Lmbrd1 Lrp6 Ltap1 Macrod1 Man1a1 Med1 Mfsd2a Mgat3 Mgst1 Mlycd Mmp2 Mpnd Mrps12 Mrps35 Mrps5 Mrps7 Msl2 Msmo1
Mst1 Mtarc1 Mtarc2 Mtdh Napa Ndufa3 Ndufb10 Ndufb7 Ndufs7 Nfe2l2 Nfib Nlgn2 Nme1 Nme3 Notch2 Npc2 Nr0b2 Nr1h4 Nsdhl Nsmaf Ntmt1 Nudt21 Nudt4 Nupr1 Oaf
Onecut1 Osgin1 Pabir1 Papss2 Pcsk7 Pecr Pgam1 Pgap2 Pgap6 Pgcka1 Pgrmc2 Phb2 Pigr Pitpnb Pklr Plaat3 Plbd2 Plin3 Plk2 Plpp3 Polg2 Pon1 Pon2 Popdc2 Ppp3ca
Prlr Prodh2 Psmb4 Psmd2 Psmg1 Pts Pxmp2 Pyroxd2 Rbbp7 Rbis Rbm10 Rbp1 Rdh7 Reep6 Retsat RGD1561181 RGD1564906 RGD1565157 Rnase4 Rnaset2 Rnf103 Rnf130 Rpl10a Rpl12 Rpl29
Rpl32 Rps15 Rps17 Rps19 Rps3a Rps6 Rps8 Rrbp1 Rtcb S100a16 Sars1 Sat2 Sc5d Scn4a Secisbp2l Serpina10 Serpina11 Serpina3c Serping1 Sert1 Sgta Slc25a20 Slc25a25 Slc25a30 Slc39a8
Slco2b1 Smad5 Smpd1 Snrnp25 Sod1 Son Srd5a1 Srrm2 Srsf11 Stard10 Stat3 Stt3b Sult2a1 Sypl1 Tars1 Tcp1 Thnsl2 Timm10 Tmed7 Tmem11 Tmem135 Tpcn1 Tyrobp Ube2g2 Ubl3
UGT1A6 Unc5a Unc93b1 Uqcrh Urah Urod Use1 Vegfa Vkorc1 Wbp1l Wbp2 Xylb Zbtb7a Zfand6 Zfhx4 Zfp36 Zfp36l1 Zfp513

Gene set: Busulfan-3 mg/kg in Corn Oil-Rat-Liver-3d
